Set: PSMB8
Species: Homo sapiens
Database: Harmonizome dataset LINCS L1000 CMAP CRISPR Knockout Consensus Signatures
Description: proteasome (prosome, macropain) subunit, beta type, 8. The proteasome is a multicatalytic proteinase complex with a highly ordered ring-shaped 20S core structure. The core structure is composed of 4 rings of 28 non-identical subunits; 2 rings are composed of 7 alpha subunits and 2 rings are composed of 7 beta subunits. Proteasomes are distributed throughout eukaryotic cells at a high concentration and cleave peptides in an ATP/ubiquitin-dependent process in a non-lysosomal pathway. An essential function of a modified proteasome, the immunoproteasome, is the processing of class I MHC peptides. This gene encodes a member of the proteasome B-type family, also known as the T1B family, that is a 20S core beta subunit. This gene is located in the class II region of the MHC (major histocompatibility complex). Expression of this gene is induced by gamma interferon and this gene product replaces catalytic subunit 3 (proteasome beta 5 subunit) in the immunoproteasome. Proteolytic processing is required to generate a mature subunit. Two alternative transcripts encoding two isoforms have been identified; both isoforms are processed to yield the same mature subunit. [provided by RefSeq, Jul 2008] (NCBI Entrez Gene Database, 5696)
Link: https://ncbi.nlm.nih.gov/gene/5696
Set type: gene perturbation
Association: gene-gene associations by differential expression of gene A following perturbation of gene B
Measurement: gene expression by L1000 assay

Increased expression (249):
AK4, SKIC8, TMT1A, CAMK2N1, NDN, FEZ1, CCNF, RBM3, ARID4A, NR2F2, NETO2, PALLD, CFD, GSTZ1, PRKACB, EIF5A, C7, NRGN, PFDN5, TUBA1A, LTBP1, NPTX2, TREM1, PLK1, HAL,
GAPDH, ALDH1A2, ADD3, HYAL1, DNMT3A, F12, AKR1B10, SOBP, GPX2, VCAN, TM4SF4, DHCR24, NMU, CXCL12, TMEM45A, SDC1, DCXR, PRPF4, MSMO1, PRR7, SYNGR3, F2R, HSPA2, CDCA4, FGB,
FST, DCTPP1, BRCA1, HPRT1, RAB25, DYNLT1, FADS1, TXNDC9, PNMA8A, MAOA, TAGLN2, DNAJC6, COLEC11, IGSF3, CYFIP2, IFT52, CIRBP, MMD, CIB1, BIRC5, COG2, NLRP2, EHHADH, KLF10, VPS72,
NELL2, ISOC2, NIPSNAP1, AGTR1, CARHSP1, HMGCS1, AKR7A3, FXYD6, CLTB, GFUS, VAMP8, IPO13, DLST, TDP1, RAB20, GLB1L2, KRCC1, RPA3, RHOB, GTPBP8, SEPHS1, SLC6A8, GAL, PTGER4, DLGAP5,
PDE2A, ESD, PLTP, FKBP1B, CLEC11A, GINS1, PLEKHA1, PCSK1N, PRKAR2B, TYRP1, COL4A5, RPL36, CTNNAL1, PRKAG1, RBBP4, HADHA, FTO, RAC2, DLD, CHEK1, DMBT1, ATP5MC2, XPNPEP1, ANXA6, VAPB,
MAL, GINS2, FGG, MCM6, CXADR, THBS2, AKR7A2, CPS1, UNC119B, NPM3, BCAS3, GALNT6, NUSAP1, HSD11B2, PUDP, NIPSNAP2, POLR2G, SFXN3, CDC42, HPD, KIF1B, UQCRC2, PRKD3, CHRNA3, PDE1A,
GSTM3, BICC1, SORBS3, MCOLN1, MYBL2, PCNA, FKBP4, UBE2E3, COMMD8, UGT2B15, SALL2, TNC, CCDC85B, LRRN3, RUVBL1, PLGRKT, DEFB1, CRYZ, CA12, HTRA1, ADH5, INSIG1, HPF1, FAM162A, HMMR,
BAX, CHMP6, DNAJC12, GCA, RPS26, EFNA3, FXYD2, EFNB3, KLHL23, NREP, ACVR1B, THYN1, LINC00623, MS4A1, TIMM9, HEPH, RHOBTB1, MAGEA3, ACP5, SEPTIN6, SUB1, GUCY1A1, AURKA, GATD3, DUSP3,
ATP5F1C, ACOT7, TFPI, NUP37, EGLN3, C4BPA, ASB13, TP53TG1, CST6, ALCAM, LMNB1, GTF2E1, PRAME, STX2, EIF4A1, NUDT11, CZIB, ISYNA1, OAT, DNAJC7, SMAGP, ALDOB, GNPTAB, SAP30, NPHS2,
F2RL1, PIP5K1B, NTS, DDHD2, BCHE, NAP1L1, SSX2IP, DMXL2, CCNA2, B3GNT1, BANF1, ERG28, CRIP2, COL17A1, CETN3, TFDP1, MUC5AC, AHCY, CXCL14, CEACAM5, DDX50, MYCN, RARRES1, UMOD

Decreased expression (249):
PSMB8, TAP1, PSMB9, HLA-B, HLA-F, GBP1, HLA-C, CFB, SLC7A5, HSPB8, MX1, IFI44L, KANK1, MYBPC1, IDO1, NEAT1, CXCL10, CCN2, IFI27, SCGB2A1, HCP5, TCTA, SLC7A11, TTN, CNPY3,
NEFH, CHI3L1, BTN3A3, ITGA6, HLA-G, HLA-A, ELOVL5, KLHL41, IFITM3, GADD45A, LTF, MAN2A1, TRIP6, ARHGAP29, MPPED2, CCL20, CALCA, ISG15, CXCL11, CKM, PIGG, MYOF, IGF2R, ADIRF, ST6GALNAC2,
CXCL9, CHAC1, TBC1D4, TNNI2, COL11A1, HLA-E, CA3, TNNC2, SH3BP4, TAC1, VAMP1, SLC75A1, HSPA1A, CNN3, ACTA1, PDE4DIP, TNNC1, RSAD2, HNMT, SFRP4, CD55, IFIT1, SERPINE2, GRAMD2B, BTN3A1,
IRF1, LPAR6, NR4A2, MYL2, HMOX1, BTN3A2, ZIC1, PGGHG, MYL1, AZGP1, ANOS1, MEF2C, LEF1, ZBTB18, ANKRD11, KLHL9, IFI6, CDC50A, LRP4, GIMAP6, SEMA3C, WARS1, PLK2, LAT2, RELB,
EPB41L3, YES1, BTBD3, TM9SF3, SMAD3, MET, ACTC1, EPS8, AKAP8L, TENT5A, MDM2, ADGRG2, KRT18, MIR22HG, KIF5B, TNFRSF10B, S100A6, SCD5, BAG3, PLAAT4, FMOD, GSAP, CRISP3, CAV1, CD38,
MYH9, IFIT3, H2BC5, IFIH1, SST, CRYAB, OGT, IRF9, TRIM22, PDLIM5, USP47, PTPRE, GMPR, CACNA1A, SCGB1D2, KLF5, KRT14, EIF1AY, BDNF, VPREB1, YAP1, IFITM1, ANGPT2, TPP1, C2CD2,
LGR5, FBN2, LRIG1, CSRP3, NEU1, TPM3, EGFL6, MCM2, MAP7, DPP4, NAV3, SLC38A1, NKX2-2, NOTCH1, CLGN, BHLHE41, MYH3, NAV2, SLC14A1, LYPD1, RIGI, CYP4B1, ATP1A2, GABRE, PLXND1,
SLC30A1, UGT8, PPP1R15A, YBX3, TTC17, PODXL, BTN2A1, HECA, MB, WDR45, RREB1, GCLC, ANKRD10, AK1, PFDN2, VEGFA, TSPAN7, CCL8, MACF1, IFI44, LIPG, SENP6, TNFRSF21, ALDH5A1, SOD2,
SOX9, MYH2, ITM2A, GPRC5B, MBNL2, OGN, AVIL, PLCB3, RUBCNL, ARHGEF7, LGALS3, MFAP3L, NID1, CLEC2B, USP7, NEFM, NDP, KDR, JMJD1C, TAPBP, RNF6, PNN, PHLDA2, SERPINI1, SPRY2,
H2BC12, GADD45B, DIRAS2, HDAC9, OLFML2A, ECM1, CLU, MEST, LAMP1, ALAS1, TRIO, CALCB, GBP2, ASNS, MYO10, CD93, DYNC1LI2, FOXO1, DUSP4, CAV2, SRPK3, LRRC2, OPHN1, SMPX
